Organism: Homo sapiens
Source: Enrichr library LINCS L1000 Chem Pert
Set type: genes differentially expressed after treatment with a drug or compound
Resource: https://clue.io/

Up-regulated or higher (34):
- ABCG1 (ATP binding cassette subfamily G member 1)
- ACTC1 (actin alpha cardiac muscle 1)
- AURKA (aurora kinase A)
- AZGP1 (alpha-2-glycoprotein 1, zinc-binding)
- CCL19 (C-C motif chemokine ligand 19)
- CCNA2 (cyclin A2)
- CDH1 (cadherin 1)
- CHRDL1 (chordin like 1)
- CKS2 (CDC28 protein kinase regulatory subunit 2)
- COL4A5 (collagen type IV alpha 5 chain)
- COL4A6 (collagen type IV alpha 6 chain)
- COL9A3 (collagen type IX alpha 3 chain)
- DES (desmin)
- FGF13 (fibroblast growth factor 13)
- GATA3 (GATA binding protein 3)
- GEM (GTP binding protein overexpressed in skeletal muscle)
- GTSE1 (G2 and S-phase expressed 1)
- H2BC8 (H2B clustered histone 8)
- HSPB8 (heat shock protein family B (small) member 8)
- KIF14 (kinesin family member 14)
- KIF20A (kinesin family member 20A)
- MICALL1 (MICAL like 1)
- MT1E (metallothionein 1E)
- MT1F (metallothionein 1F)
- NR2F2 (nuclear receptor subfamily 2 group F member 2)
- PCP4 (Purkinje cell protein 4)
- PLAC8 (placenta associated 8)
- PLK1 (polo like kinase 1)
- PODXL (podocalyxin like)
- RTN2 (reticulon 2)
- SLC39A6 (solute carrier family 39 member 6)
- TCFL5 (transcription factor like 5)
- TFF3 (trefoil factor 3)
- UBE2S (ubiquitin conjugating enzyme E2 S)

Down-regulated or lower (45):
MUC16 BHLHE41 SCGB2A2 PLIN2 ARL4C MUC4 KRT19 MAPK1IP1L GJA1 PPP1R3C PTX3 TPD52L1 RARRES1 MYC COL11A1 SAT1 LXN DIPK1A FGFR3 NUPR1 ANXA1 MXI1 RRS1 RNASE6 CXCL8
SCGB2A1 MARCKSL1 VEGFA DPP4 TCEA1 MMD PLBD1 TNFAIP6 ADM COL1A1 YWHAE FABP5 KCNJ2 LGR5 HILPDA RPS4Y1 ADD3 SCG2 S100A10 ZSCAN18

Gene set: LJP009 HCC515 24H-GSK1059615-10
